Organism: Homo sapiens
Source: Enrichr library LINCS L1000 Chem Pert
Set type: genes differentially expressed after treatment with a drug or compound
Resource: https://clue.io/

Up-regulated or higher (204):
ABI2, ABR, ADCYAP1, ADH5, AGRN, AHCYL2, AICDA, ALG12, ALG8, ALPG, AMDHD2, ANK1, AP1S1, APOA1, APOBEC3A, APOE, AQP4, ARMC6, ATXN2L, BAIAP2, BAP1, BCL7C, BIRC2, C11orf58, C1orf116,
C2CD2L, CACNA1D, CALD1, CAPG, CAPN10, CARD8, CBLL1, CBX3, CCND2, CCR1, CDC42BPA, CDC45, CEP68, CEP76, CFH, CHRDL1, CHRND, CIZ1, CLASP2, CLDND1, CLEC10A, CLEC4A, CLN8, CLTA, CLU,
CNMD, CNOT1, CNPPD1, CNPY3, COCH, COL1A1, COPS7B, COPS8, COPZ1, CRISP1, CTSB, CXCL11, CYBB, CYP1A2, CYP2E1, CYP2R1, DCPH1, DDX52, DHRS12, DHX38, DICER1, DKFZP434A062, DMTN, DPM2, DPT,
DSTNP2, DTX2, DYRK2, EI24, EIF3B, ELP4, ENDOU, ENSA, EP400, EPHX2, ETV2, FAM174C, FAM182B, FERMT2, FRS2, GET3, GHR, GNAI3, GPER1, GTF2H3, H2BC4, H2BC8, HEXB, HIGD1B, HIGD2A,
HNRNPA3, HSPA1L, HUS1, IDH3G, IDUA, IFNGR1, IFNW1, IFT122, IGFBP1, IGHMBP2, IL15, IL22RA1, ITCH, ITGA2, ITIH4, ITPR1, JUN, KAZALD1, KAZN, KCNA3, KCNK1, KCTD7, KIF22, KRIT1, LAMB4,
LAMP2, LEPR, LETM1, LHCGR, LIMCH1, LOC145678, LOXL2, LUM, MAB21L1, MAP2K2, MAPKBP1, MAU2, MEAK7, MEIS3P1, MIA2, MT1G, MTMR7, NAXD, NBR1, NCR3, NEU2, NFIB, NOP14-AS1, NOTCH1, NOX4,
NPHP4, NPM1, NPRL3, NRF1, NRXN2, ODR4, OGFRL1, OGT, OPRPN, P4HA2, PAGR1, PCGF2, PKP3, PLCE1, PLPBP, PNP, POU3F2, PPFIBP1, PPP3CB, PRAF2, PRAMEF11, PRDM16, PROM1, PRPF18, PTMA,
QPCT, RAB3GAP2, RAD50, RALBP1, RASL12, RENBP, RETSAT, RSU1, SORBS3, SOS2, SZRD1, TAF1A, TAF4, TBC1D1, TBC1D9B, TCP11L1, TEAD3, TGM2, TLCD3A, TMEM131L, TMEM230, TP53AIP1, UCP3, WASHC4, WSB1,
ZWILCH, ZWINT, ZXDB, ZXDC

Down-regulated or lower (126):
- ABHD2 (abhydrolase domain containing 2, acylglycerol lipase)
- ACHE (acetylcholinesterase (Yt blood group))
- ACTR2 (actin related protein 2)
- ACTR5 (actin related protein 5)
- AHSA1 (activator of HSP90 ATPase activity 1)
- AIM2 (absent in melanoma 2)
- AKR1C1 (aldo-keto reductase family 1 member C1)
- AMH (anti-Mullerian hormone)
- AOAH (acyloxyacyl hydrolase)
- AP1M2 (adaptor related protein complex 1 subunit mu 2)
- ARF1 (ARF GTPase 1)
- ARHGAP25 (Rho GTPase activating protein 25)
- ARHGAP32 (Rho GTPase activating protein 32)
- ASIC2 (acid sensing ion channel subunit 2)
- ATAT1 (alpha tubulin acetyltransferase 1)
- ATP2A3 (ATPase sarcoplasmic/endoplasmic reticulum Ca2+ transporting 3)
- ATP6V1D (ATPase H+ transporting V1 subunit D)
- B3GALT1 (beta-1,3-galactosyltransferase 1)
- BABAM2 (BRISC and BRCA1 A complex member 2)
- BCR (BCR activator of RhoGEF and GTPase)
- BGN (biglycan)
- C9 (complement C9)
- CAPN2 (calpain 2)
- CASP3 (caspase 3)
- CBS (cystathionine beta-synthase)
- CD209 (CD209 molecule)
- CDC34 (cell division cycle 34, ubiquitin conjugating enzyme)
- CDC42EP2 (CDC42 effector protein 2)
- CDK5RAP3 (CDK5 regulatory subunit associated protein 3)
- CENPM (centromere protein M)
- CFLAR (CASP8 and FADD like apoptosis regulator)
- CGREF1 (cell growth regulator with EF-hand domain 1)
- CHI3L1 (chitinase 3 like 1)
- CISD1 (CDGSH iron sulfur domain 1)
- CLIC3 (CLIC family member 3)
- CNDP2 (carnosine dipeptidase 2)
- CNN3 (calponin 3)
- COPB2 (coat protein complex I subunit beta 2)
- CROCC (ciliary rootlet coiled-coil, rootletin)
- CTNND1 (catenin delta 1)
- CYLD (CYLD lysine 63 deubiquitinase)
- CYP1A1 (cytochrome P450 family 1 subfamily A member 1)
- DENR (density regulated re-initiation and release factor)
- DHRS2 (dehydrogenase/reductase 2)
- DLG1 (discs large MAGUK scaffold protein 1)
- DMAC2L (distal membrane arm assembly component 2 like)
- DNAJB4 (DnaJ heat shock protein family (Hsp40) member B4)
- DNAJC4 (DnaJ heat shock protein family (Hsp40) member C4)
- DOK4 (docking protein 4)
- DPP6 (dipeptidyl peptidase like 6)
- DTX3 (deltex E3 ubiquitin ligase 3)
- EED (embryonic ectoderm development)
- EEF1D (eukaryotic translation elongation factor 1 delta)
- EIF2B1 (eukaryotic translation initiation factor 2B subunit alpha)
- EIF4A1 (eukaryotic translation initiation factor 4A1)
- EML3 (EMAP like 3)
- ERAP1 (endoplasmic reticulum aminopeptidase 1)
- FAM13A (family with sequence similarity 13 member A)
- FBXO9 (F-box protein 9)
- FGFR2 (fibroblast growth factor receptor 2)
- FLNB (filamin B)
- FPGT (fucose-1-phosphate guanylyltransferase)
- GABRE (gamma-aminobutyric acid type A receptor subunit epsilon)
- GABRR2 (gamma-aminobutyric acid type A receptor subunit rho2)
- GATA3 (GATA binding protein 3)
- GBP1 (guanylate binding protein 1)
- GBX2 (gastrulation brain homeobox 2)
- GCAT (glycine C-acetyltransferase)
- GGA1 (golgi associated, gamma adaptin ear containing, ARF binding protein 1)
- GH1 (growth hormone 1)
- GIP (gastric inhibitory polypeptide)
- GMIP (GEM interacting protein)
- GPR161 (G protein-coupled receptor 161)
- GPX7 (glutathione peroxidase 7)
- H3C11 (H3 clustered histone 11)
- HAMP (hepcidin antimicrobial peptide)
- HLA-DMA (major histocompatibility complex, class II, DM alpha)
- HLA-DRA (major histocompatibility complex, class II, DR alpha)
- HROB (homologous recombination factor with OB-fold)
- HS3ST1 (heparan sulfate-glucosamine 3-sulfotransferase 1)
- HSP90AB1 (heat shock protein 90 alpha family class B member 1)
- HTATSF1 (HIV-1 Tat specific factor 1)
- ICAM1 (intercellular adhesion molecule 1)
- IPO13 (importin 13)
- ITGA5 (integrin subunit alpha 5)
- ITGA6 (integrin subunit alpha 6)
- JMJD6 (jumonji domain containing 6, arginine demethylase and lysine hydroxylase)
- KCNJ5 (potassium inwardly rectifying channel subfamily J member 5)
- KLHL21 (kelch like family member 21)
- LINC01565 (long independently transcribed non-coding RNA 1565)
- LPGAT1 (lysophosphatidylglycerol acyltransferase 1)
- LRP10 (LDL receptor related protein 10)
- MACF1 (microtubule actin crosslinking factor 1)
- MYL9 (myosin light chain 9)
- NRAS (NRAS proto-oncogene, GTPase)
- NTRK2 (neurotrophic receptor tyrosine kinase 2)
- NUSAP1 (nucleolar and spindle associated protein 1)
- OPLAH (5-oxoprolinase, ATP-hydrolysing)
- PCM1 (pericentriolar material 1)
- PLA2G15 (phospholipase A2 group XV)
- PLCB3 (phospholipase C beta 3)
- POLR1HASP (POLR1H antisense, pseudogene)
- PRB1 (proline rich protein BstNI subfamily 1)
- PRR15L (proline rich 15 like)
- RECK (reversion inducing cysteine rich protein with kazal motifs)
- RPN1 (ribophorin I)
- SESN1 (sestrin 1)
- STK25 (serine/threonine kinase 25)
- TRAPPC6A (trafficking protein particle complex subunit 6A)
- UBE2J1 (ubiquitin conjugating enzyme E2 J1)
- USP14 (ubiquitin specific peptidase 14)
- ZMIZ1 (zinc finger MIZ-type containing 1)
- ZNF79 (zinc finger protein 79)
- ZNF839 (zinc finger protein 839)
- ZNF84 (zinc finger protein 84)
- ZNF93 (zinc finger protein 93)
- ZNHIT1 (zinc finger HIT-type containing 1)
- ZNHIT6 (zinc finger HIT-type containing 6)
- ZNRF4 (zinc and ring finger 4)
- ZP2 (zona pellucida glycoprotein 2)
- ZPBP (zona pellucida binding protein)
- ZRSR2 (zinc finger CCCH-type, RNA binding motif and serine/arginine rich 2)
- ZSCAN12 (zinc finger and SCAN domain containing 12)
- ZSCAN16 (zinc finger and SCAN domain containing 16)
- ZYX (zyxin)
- ZZEF1 (zinc finger ZZ-type and EF-hand domain containing 1)

Gene set: CPC006 MCF7 6H-ku 0060648 trihydrochloride-10.0
